# 9-ING-41_A-172

Organism: Homo sapiens
Source: Harmonizome dataset Tahoe Therapeutics Tahoe 100M Perturbation Atlas
Set type: drug perturbation
Association: gene-drug perturbation associations by differential expression of gene following drug perturbation
Measurement: gene expression by RNA-seq

9-ING-41 perturbation in A-172 cell line (Tahoe Therapeutics)

Increased expression (100):
DCBLD2, PODXL, ITGA2, SPARC, PLAT, AKAP12, GAPDH, HDAC9, CD44, HSP90AB1, MT2A, VIM, PPFIBP1, SUCNR1, PALM2AKAP2, SPTBN1, STC1, RHOBTB3, ERRFI1, B2M, RPS2, CTSB, CSTB, EIF2AK2, RPL37A,
WWTR1, IGFBP7, SQSTM1, RPS12, NAV1, BPTF, FER, NPC1, RPS6, SET, SEPTIN9, IMMP2L, HS3ST3A1, COL3A1, STAT1, IL1RAPL1, E2F7, TM4SF19, SPDL1, IFI6, RND3, EEF2, PBX3, RPS8, NFE2L1,
DSPP, TPM3, SLFN5, ANKRD12, SMYD3, LAMC1, DOCK5, PITPNC1, ENO1, LPP, JMJD1C, SEMA3C, NT5E, TPM4, BMPR2, MKI67, SP100, PMP22, AHNAK2, ANTXR1, NPM1, RABGAP1L, TXNIP, SMAD3, ANKRD36,
SPATS2L, EHBP1, DNMBP, DDX60L, MBNL1, ZBTB20, VEGFC, ASPM, ASPH, EIF1, CD59, ACTR2, BCL2L1, CENPF, LRBA, ITGA6, ZBTB41, MSN, MCFD2, REST, ATRX, PARP9, SIPA1L3, ANTXR2, RPS17

Decreased expression (100):
- HSPA5 (heat shock protein family A (Hsp70) member 5)
- IGFBP3 (insulin like growth factor binding protein 3)
- TMSB10 (thymosin beta 10)
- LOX (lysyl oxidase)
- COL5A1 (collagen type V alpha 1 chain)
- DLG1 (discs large MAGUK scaffold protein 1)
- ZC3HAV1 (zinc finger CCCH-type containing, antiviral 1)
- SERPINE1 (serpin family E member 1)
- ADAMTS6 (ADAM metallopeptidase with thrombospondin type 1 motif 6)
- ABI3BP (ABI family member 3 binding protein)
- COL8A1 (collagen type VIII alpha 1 chain)
- ABCA1 (ATP binding cassette subfamily A member 1)
- KCNMA1 (potassium calcium-activated channel subfamily M alpha 1)
- IFIT2 (interferon induced protein with tetratricopeptide repeats 2)
- LOXL2 (lysyl oxidase like 2)
- MARCKS (myristoylated alanine rich protein kinase C substrate)
- ZFP36L1 (ZFP36 like 1 zinc finger CCCH-type)
- LMNA (lamin A/C)
- KCNQ5 (potassium voltage-gated channel subfamily Q member 5)
- FBN1 (fibrillin 1)
- THBS2 (thrombospondin 2)
- BHLHE40 (basic helix-loop-helix family member e40)
- SOD2 (superoxide dismutase 2)
- GARS1 (glycyl-tRNA synthetase 1)
- P4HA2 (prolyl 4-hydroxylase subunit alpha 2)
- SCD (stearoyl-CoA desaturase)
- TAGLN2 (transgelin 2)
- ITGA5 (integrin subunit alpha 5)
- TRIO (trio Rho guanine nucleotide exchange factor)
- SLC5A3 (solute carrier family 5 member 3)
- UBC (ubiquitin C)
- FTH1 (ferritin heavy chain 1)
- SEMA5A (semaphorin 5A)
- NDRG1 (N-myc downstream regulated 1)
- CDH13 (cadherin 13)
- HDLBP (high density lipoprotein binding protein)
- JAZF1 (JAZF zinc finger 1)
- MAP4K4 (mitogen-activated protein kinase kinase kinase kinase 4)
- AHNAK (AHNAK nucleoprotein)
- RIGI (RNA sensor RIG-I)
- TNFRSF10B (TNF receptor superfamily member 10b)
- COPA (coat protein complex I subunit alpha)
- RPS6KC1 (ribosomal protein S6 kinase C1)
- AKT3 (AKT serine/threonine kinase 3)
- SLC25A37 (solute carrier family 25 member 37)
- OASL (2'-5'-oligoadenylate synthetase like)
- SPAG9 (sperm associated antigen 9)
- ERO1A (endoplasmic reticulum oxidoreductase 1 alpha)
- IARS1 (isoleucyl-tRNA synthetase 1)
- FN1 (fibronectin 1)
- RBMS3 (RNA binding motif single stranded interacting protein 3)
- MRPS6 (mitochondrial ribosomal protein S6)
- HILPDA (hypoxia inducible lipid droplet associated)
- RAB1A (RAB1A, member RAS oncogene family)
- ADM (adrenomedullin)
- EGFR (epidermal growth factor receptor)
- SDK1 (sidekick cell adhesion molecule 1)
- DDIT4 (DNA damage inducible transcript 4)
- RRBP1 (ribosome binding protein 1)
- SLC8A1 (solute carrier family 8 member A1)
- DENND1A (DENN domain containing 1A)
- KDM3A (lysine demethylase 3A)
- P4HB (prolyl 4-hydroxylase subunit beta)
- JUN (Jun proto-oncogene, AP-1 transcription factor subunit)
- IRF2BP2 (interferon regulatory factor 2 binding protein 2)
- AUTS2 (activator of transcription and developmental regulator AUTS2)
- FNDC3A (fibronectin type III domain containing 3A)
- LOC112694756 (uncharaterized LOC112694756)
- MEIS2 (Meis homeobox 2)
- TTC3 (tetratricopeptide repeat domain 3)
- MSI2 (musashi RNA binding protein 2)
- C1D (C1D nuclear receptor corepressor)
- MXI1 (MAX interactor 1, dimerization protein)
- LMAN1 (lectin, mannose binding 1)
- SOX9 (SRY-box transcription factor 9)
- NFIX (nuclear factor I X)
- IQGAP1 (IQ motif containing GTPase activating protein 1)
- BSG (basigin (Ok blood group))
- ANXA2 (annexin A2)
- ARHGEF2 (Rho/Rac guanine nucleotide exchange factor 2)
- INSIG1 (insulin induced gene 1)
- GRB10 (growth factor receptor bound protein 10)
- SEC24A (SEC24 homolog A, COPII component)
- TNIP1 (TNFAIP3 interacting protein 1)
- CAVIN1 (caveolae associated protein 1)
- MT1X (metallothionein 1X)
- COL5A2 (collagen type V alpha 2 chain)
- WARS1 (tryptophanyl-tRNA synthetase 1)
- KDM5B (lysine demethylase 5B)
- CTBP2 (C-terminal binding protein 2)
- FGFR1 (fibroblast growth factor receptor 1)
- PTMA (prothymosin alpha)
- ARHGEF10 (Rho guanine nucleotide exchange factor 10)
- IL7R (interleukin 7 receptor)
- TGFB1 (transforming growth factor beta 1)
- IFIH1 (interferon induced with helicase C domain 1)
- CANX (calnexin)
- DDR2 (discoidin domain receptor tyrosine kinase 2)
- S100A4 (S100 calcium binding protein A4)
- MAP1B (microtubule associated protein 1B)
